Organism: Homo sapiens
Source: Enrichr library Drug Perturbations from GEO 2014
Set type: genes differentially expressed after treatment with a drug or compound
Resource: http://www.ncbi.nlm.nih.gov/geo/

Up-regulated or higher (577):
A2M, AADAC, ACTB, ACTG1, ACVR1B, ADAM10, ADAM9, ADD1, ADD3, ADGRA3, ADGRG6, ADIPOR2, AFP, AGA, AGT, AHCY, AHSG, AIG1, AK4, AKR1C1, AKR1C2, ALB, ALCAM, AMBP, ANK3,
ANO6, ANPEP, ANTXR2, ANXA4, APLP2, APMAP, APOA2, APOB, APOC3, APOH, APOM, ARG1, ARID3A, ARL6IP1, ARSL, ASGR2, ASPM, ATAD2, ATP10D, ATP1A1, ATP2A2, ATP2B2, ATP5MG, ATP6V0E1, ATP6V1A,
AURKA, B2M, B3GNT1, B4GALT1, BAMBI, BCAM, BEX3, BMP2, BSG, BTG1, BZW1, C4BPA, C5, CA4, CADM1, CALD1, CALML4, CAT, CBS, CCDC152, CCL20, CCNB2, CCNL2, CCT4, CD164,
CD24, CD302, CD46, CD59, CD9, CDC25B, CDH17, CDH2, CDK1, CDK13, CEACAM1, CEACAM5, CEACAM6, CEBPA, CEBPB, CENPE, CENPF, CENPW, CERS2, CERS6, CES1, CFHR1, CGN, CHPT1, CHST13,
CIDEC, CKB, CLDN1, CLRN3, CLSTN1, CMTM6, COCH, COL2A1, COL5A2, COX4I1, COX6A1, COX7B, CPB2, CPD, CPVL, CRA, CSE1L, CTBP1, CTNNA1, CTNND1, CTSA, CTSB, CTSC, CTSE, CTSH,
CTSV, CUTA, CYBA, CYP1A1, DBI, DBT, DCAF6, DDAH1, DDC, DDIT4, DDX5, DERA, DGAT1, DGAT2, DHCR24, DIAPH1, DKK1, DLK1, DNAJC25-GNG10, DPP4, DPYSL2, DSP, DUSP6, DUSP9, EDN1,
EFEMP1, EGFR, EIF1, EIF1B, EIF4A2, EIF4EBP2P1, ENPP1, EPAS1, EPHX1, ERBB3, ERLIN1, ERP27, ESPL1, F11R, F2, FABP1, FADS1, FAM162A, FANCD2, FANCI, FBLN1, FDPS, FGA, FGB, FGFR3,
FGFR4, FKBP3, FLJ22536, FLRT3, FN1, FOLH1, FOXQ1, FRAS1, FSTL1, FTL, FUCA2, GALNT1, GALNT2, GANAB, GAS5, GBA3, GGCX, GJA1, GLA, GLDC, GLG1, GLO1, GLUD1, GLUL, GNAS,
GNPAT, GOLM1, GOT2, GPC3, GPD2, GSDME, GSN, GSTK1, GUCY2C, GUSB, H1-0, H1-10, H2AZ1, H2BC12, H2BC12L, H2BC5, H3P6, H4C3, H4C4, HACD2, HACD3, HAL, HAUS2, HAVCR1, HCG_1749005,
HCG_39912, HECTD1, HES1, HEXB, HIC2, HIGD1A, HINT1, HMGA2, HMGB1, HMGB2, HMGB3P30, HMGN2, HNMT, HNRNPA2B1, HP, HPR, HPX, HSD17B11, HSD17B2, HTATIP2, HUWE1, IARS2, ID1, ID2, ID3,
IDH1, IGF2R, IMPDH2, INS-IGF2, IPO8, IRF2BP2, ITGB1, ITGB5, ITIH2, ITM2B, JAG1, KDELR3, KLB, KLC1, KLHDC2, KNG1, KPNB1, KTN1, LAMB1, LAMC1, LAMP1, LAMP2, LAPTM4B, LARP1, LBR,
LDHA, LGALS3, LILRB1, LIPC, LMBRD1, LOC100093631, LOC339047, LOC399491, LOC613037, LOC728093, LPGAT1, LRP10, LRPPRC, LUM, LZTS3, MALAT1, MAN1A1, MARCKS, MATR3, MCAM, MCM2, ME2, MEGF9, MEP1A, MGAT4A,
MGAT4B, MGLL, MGST1, MGST2, MGST3, MIR1244-2, MLLT11, MMUT, MPZL2, MRPS15, MSL1, MSMO1, MT-CO1, MTARC1, MTTP, MUC13, MYH10, MYLK2, NAP1L1, NBPF10, NBPF11, NCOA4, NDRG1, NDUFA12, NDUFA2,
NDUFB1, NDUFB2, NDUFB4, NEAT1, NEMP1, NFKBIZ, NID1, NME7, NOMO3, NONO, NPIPA1, NPNT, NPTN, NQO1, NR2F2, NR2F6, NTS, NUSAP1, OPN3, ORM1, OSTM1, P4HA1, PABPC1, PABPC3, PAH,
PAM, PCBP2, PCDHB5, PCLAF, PCNA, PCSK6, PCYOX1, PDE4C, PDLIM5, PDZK1, PEG10, PERP, PGF, PGRMC1, PI4KAP1, PKM, PLA2G4C, PLA2G7, PLBD1, PLIN2, PLOD2, PLTP, PLXNB2, PMPCB, PON2,
PPIA, PPT1, PRC1, PRKCSH, PRKDC, PROS1, PROX1, PRPF8, PRR11, PSAP, PSMB1, PSMB4, PSMD1, PTMAP7, PTPRF, PTPRK, PTPRO, PTTG1, PTTG1IP, PUM1, QNG1, QPRT, RAB13, RAB8B, RAN,
RAP1B, RASEF, RBM39, RBM44, RBP4, RCN2, RCSD1, RDH10, RDH11, RDX, RNASEK, RPL13, RPL15, RPL23, RPL29, RPL3, RPL31, RPL36A, RPL37A, RPL7, RPL7A, RPL7AP12, RPL9, RPLP1, RPS16,
RPS17, RPS2, RPS20, RPS23, RPS27, RPS29, RPS3, RPS3A, RPS6, RPS6KA3, RPS7P11, RRM1, RRM2, RTN4, S100A10, S100P, SAT1, SCARB1, SCARB2, SCCPDH, SCD, SCGB2B24, SCGN, SDC2, SDC4,
SEL1L3, SELENOP, SEMA4G, SEPHS2, SERBP1, SERINC1, SERPINA1, SERPINA6, SERPIND1, SERPINF1, SERPING1, SET, SGK1, SINHCAF, SKP2, SLC16A1, SLC1A3, SLC20A1, SLC25A3, SLC25A5, SLC27A2, SLC35A1, SLC35D1, SLC38A2, SLC38A4,
SLC39A10, SLC39A11, SLC3A1, SLC44A1, SLC44A5, SLC4A2, SLC6A6, SLC7A2, SLC7A7, SMARCA1, SMC1A, SNHG32, SNRNP200, SNRPB, SNRPG, SOAT1, SORL1, SOX4, SOX9, SPAG5, SPPL2A, SPTAN1, SPTBN1, SRP9, SRRT,
SRSF9, ST6GAL1, STAU1, STK24, STOM, SUCLG1, SULT1A4, TACC1, TAF9, TBL1XR1, TCAF1, TCF7L2, TCIRG1, TDP2, TECR, TF, TFF2, TFPI, TFRC, TGFBI, TGOLN2, TJP2, TM4SF1, TM4SF5, TM7SF3,
TMA7, TMBIM6, TMEM106C, TMEM109, TMEM14A, TMEM192, TMEM245, TMEM45B, TMEM59, TMEM98, TMPO, TMT1A, TNS3, TOMM5, TOP2A, TPI1, TPP1, TPR, TPX2, TRIB1, TRIM28, TRIM65, TRMT5, TSPAN3, TSPAN6,
TSPAN8, TUBB, TUBB4B, TUFM, TYMS, UBC, UBE2C, UQCR10, UXS1, VCAN, VIL1, VIM, VPS35, VTN, WDR72, WSB1, XBP1, XIST, XPR1, XRCC5, ZDHHC20, ZFAS1, ZFP36L2, ZFP959, ZNF281,
ZNF721, ZNF91

Down-regulated or lower (303):
PSME2, EMC3, EEF1A1, SEC63, COPE, SEC61G, SSR3, YME1L1, TMED2, USP45, GDI2, MT-ATP6, RPL37, AGR2, GARS1, EEF1A1P9, KDELR3, MT1E, RPS2, ILF2, FTH1, CSNK2B, RAB5IF, RPL13A, SSR1,
ERLEC1, SND1, TMED5, PSMB2, MESD, HSPA8, SEC13, SET, BNIP1, NOP53, RHOA, GMPPB, CYCS, EIF2S2, ALDOA, RPS5, ARF1, OAZ1, FKBP14, STX16, MT-CO2, LSM3, RPN2, MSTO1, ARF4,
CRELD2, RPL24, RPL18AP3, RPL41, BCAT1, ERP44, SELENOM, SF3B5, PSMB3, HSPD1, STT3A, WARS1, DERL2, SDF2L1, ALG2, DNAJB9, SEC31A, USO1, RABAC1, SELENOF, FKBP11, ALG5, ATF4, HSPA1A, PSMA6,
SEC23B, SNORA64, SCD, FEN1, HYOU1, PDIA6, BTF3, MT1G, COPB1, PSAT1, SNHG5, PSMC4, RPS16, ASNS, MT1H, LMAN1, MMADHC, TRAM1, PDIA5, SLC17A9, EIF4EBP1, CLPTM1L, SSR2, RPLP0-LIKE, SELENOS,
ODC1, CCDC73, GOLGB1, SPCS1, ATP5F1B, COX6B1, RPL18, DSTN, SEC61B, RCN1, PRMT1, PHACTR1, SARAF, CNBP, LMAN2, SRSF1, PRDX4, TNPO1, DNAJC3, DCN, RPS15, RPS9, RPS15A, TFG, KRTCAP2,
LAPTM4A, TMEM258, RPN1, CDC6, SRPRA, TM9SF2, RPL35A, COPG1, NUCB2, VCP, APOC1, CHCHD2, TBL2, MLEC, RPS19, OSTC, RPS14, HNRNPC, MT1M, GAPDH, EIF4A1, ARL1, PROM1, SMG7, HNRNPA1,
RACK1, TM9SF3, SRP54, SELENOT, DDOST, PDIA4, FAM3C, LRRC59, EEF1B2, YWHAZ, PPIB, CALU, CRYZ, PSMB7, MTDH, COPZ1, P4HB, TMEM214, RPL3, YIF1A, DNAJA1, COPB2, NME2, RPLP0, TPM3,
RPS18, IARS1, HERPUD1, RPLP2, PGM3, HNRNPA3, RAC1, ACTB, FGG, SLC31A1, TMED9, RNASE4, SLC35B1, NDUFB9, HAX1, TMEM9, SEC61A1, SELENOK, CLIC1, TMSB10, HNRNPH1, SLC30A1, RBBP4, SRP72, PSMB4,
ZNHIT1, CDK2AP2, ZSCAN4, MT1X, CREB3L2, DDX18, RBM3, AARS1, RPL10A, APOA1, MST1, LOC643300, ZFAND2A, DAD1, EIF3K, RAB1A, PLPP5, RPL32, CKAP4, SPCS2, KARS1, SLC33A1, TXNDC5, ACSL3, LIN28B,
RPL23A, MAPRE1, PDE12, TMED10, GFPT1, COPA, MT1HL1, ENO1, RNF181, SRP68, UBC, HSP90AB1, NME1, GABARAP, ATP6V1C2, KDELR1, UBXN4, KDELR2, CANX, MT1F, RPL14, RNF19B, TMX2, SERP1, MCFD2,
GORASP2, MIF, SCFD1, EPRS1, WFS1, TIMM17A, DNAJB11, RPL14P1, MAGT1, TPT1, HSPA13, MORF4L2, NPM1, NOL7, SKP1, RPL36AL, SSR4, YBX1, DNAJC10, SPCS3, FUS, SEC11C, UGDH, SRP19, RPL10,
ANXA2, MT-ND2, PDIA3, MYL6, SRPRB, ATP6V0B, RPS27L, RRBP1, JTB, NACA, HM13, RPL34, HDLBP, RPS26, ATP2A2, POMP, SHMT2, RPL13AP5, MANF, MYDGF, CKS1B, CCT2, KRT18, FAU, SURF4,
HSP90B1, ARFGAP3, CALR

Gene list: cyclosporine homo sapiens gpl570 gse15935 chdir
Study: GSE15935
